# RASL11A

Organism: Homo sapiens
Source: CM4AI KOLF21J CRISPRi Gene Perturbation Atlas, Harmonizome

Up-regulated genes (277):
TRPC7, LRTM2, SLCO2B1, HSDL1, TP53INP1, ERAP2, FAM90A1, CDC20B, PRICKLE3, SMIM31, IL12A, HAMP, BNIP1, KCNH8, ERVFRD-1, QTRT1, MLNR, USP35, CMTM4, LBX2, TM9SF1, SETSIP, MGAT4C, IGFN1, C1orf105,
TSPAN32, REG1A, CXCR6, CARD9, TEX36, SLURP2, MUC22, SLC6A1, ERF, SLC22A13, WNT2, LTB4R2, CNTNAP4, PSMC6, PADI1, DZIP1L, SLC67A1, FAM209A, FOXQ1, C9orf57, CEP126, C9orf152, CPEB3, KCNA6, SULT1C3,
LHX3, NLRC4, GPX6, LRTM3, VWA3B, FAM90A12, LDAF1, EGR3, OR10AG1, ELF1, PSD2, OR52A5, CD6, OR52N4, AARD, CCDC198, PTTG2, TGFA, NXPE2, SHMT2, LGALS2, HYKK, CFAP54, SAA1, TLCD3A,
ENPP6, GLOD4, TNFSF18, SNAPC1, PCP4, FBXL8, OR2AP1, MAGED4B, GABRB3, SYTL4, NUDT10, ARF6, F7, SNAP29, PRDM12, LANCL3, PON2, HLA-DRB5, PMP2, H4C14, LOC730098, LGMN, BLNK, S100A5, OR13G1,
PRR29, UROC1, GPR52, SNAI2, HRAS, ALLC, ART1, WNT7A, FOXI2, VBP1, CRIP3, LRRD1, CCN3, SACS, PRPH, MYL7, ZNF76, CIB2, ISLR, EEF1AKMT2, CCR7, MEIS1, NAGPA, COLEC10, TYR,
PIK3R6, PCDH8, DNAJC22, GPR149, CSF1R, IRS1, PTGDR2, GFM1, VAMP8, GUCA1C, OTP, CFAP65, MS4A6E, ENTPD8, SMIM43, URAD, ALDH3B2, AJUBA, HAPLN2, RAB36, TMEM151A, MMRN1, CCL27, FAM177B, CABCOCO1,
CCDC166, TBX10, SBK3, MSMP, PAGE2B, LGALS4, EDN1, DDX53, TTLL7, POM121C, ICAM2, LOC114841035, MS4A14, ZIM2, OR14A2, MYL6B, C17orf107, NR5A2, CYP26A1, TGM1, ANKRD34A, SIGLEC9, ZWINT, PRELP, BTC,
PRSS57, TSGA13, DEFB105A, CFAP97D2, CRYAA, C5orf46, TUBB1, MT1A, EGFLAM, LDHD, MYOC, SPRR2F, DRD5, TBK1, UGT2B17, LRRC56, VSX1, FRMD4B, SEZ6L, COXFA4L2, KARS1, RSPH10B2, ZNF786, GPATCH11, LRRC28,
WDR33, PGC, FRMD7, IRAG2, APBB1IP, ABHD13, NPHS2, HNF4A, ACSL4, MMP12, PNMA6F, OR2L2, NR1H4, MECR, IL40, S100A2, NME9, KCNN4, DNAAF6, LRRC49, SLC5A8, YIPF7, LST1, WNT9B, AFM,
APOA2, CIBAR2, THRSP, SUN3, WFDC1, PPBP, ACAA2, DIRAS1, OSR1, C8G, KANK3, RIF1, PROP1, TBC1D21, OR52N2, TMPRSS4, RNF224, SMUG1, CUL7, SERTM2, CALML6, AK2, FAM171A1, ACY3, TSPAN19,
TMEM212, CLEC6A, SRARP, GSTM5, SH2D2A, HTRA4, AUNIP, PNPLA2, SOAT2, SPACA7, AMPD1, FAM240C, LRIT1, UPK3B, HELT, KRTCAP2, RBM24, TBC1D32, KLK15, SOX13, GJA10, PSG6, PRSS41, UPK3A, LONRF3,
NLRP3, TBC1D10C
